CA-31-EV03_0.01uM
Homo sapiens, Harmonizome dataset NIBR DRUG-seq U2OS MoA Box Gene Expression Profiles

Dose=0.01uM (Novartis)

Set type: drug perturbation
Association: gene-drug perturbation associations by differential expression of gene following drug perturbation
Measurement: gene expression by RNA-seq

Increased expression (6):
ANO9 BATF MYL6 TNNT1 SNRPD2 SNU13

Decreased expression (5):
- TRRAP (transformation/transcription domain associated protein)
- ENDOV (endonuclease V)
- CDKN2C (cyclin dependent kinase inhibitor 2C)
- ATRX (ATRX chromatin remodeler)
- MOSPD3 (motile sperm domain containing 3)
